Organism: Homo sapiens
Source: Harmonizome dataset CM4AI KOLF21J CRISPRi Gene Perturbation Atlas
Set type: gene perturbation
Association: gene-gene perturbation associations by differential expression of gene A following perturbation of gene B
Measurement: gene expression by RNA-seq

Increased expression (215):
LAPTM5, SDR9C7, HEATR9, OR10V1, PRELP, GFRA3, MILR1, GPR151, TBX15, NRAP, UST, SCN2B, NPPB, CD5, ZACN, RRN3, CHADL, SLC6A2, CARD16, UCN, SCG2, ADGRE3, CST9L, ADTRP, SKOR2,
PSMC6, TAS2R19, PGBD4, TMC2, GRP, OIT3, RPH3A, HIC1, GPAT2, PNLDC1, PMCH, MMP20, NPIPA8, RSPO3, MYOM2, OTUD6A, NRROS, BHLHE40, KAT5, UMODL1, F2, ZBTB34, SHD, ERAP2, FAM240A,
FYB1, CCDC9B, H1-6, ZNF726, LTB4R2, CMA1, ACTA2, ELOVL5, APOBEC3H, ADRB1, GK3, DUSP29, C8orf90, GREP1, C20orf204, SERTM2, MINDY4B, LHFPL7, GLYATL1B, IQCN, ATP5MGL, GARIN1A, HSPA6, ARMC2, GRAP,
EXOC3L1, MIA, OR2AT4, LIX1, SPATA31H1, CLDN9, ARL5C, OR2A5, FAM3D, SLC22A11, S100B, C2CD5, ABCA9, ABCA8, DYNAP, TINAG, ASIC3, NPIPB8, PABPC1L2A, TAS1R2, TAS1R1, FGFBP1, SRF, PRSS22, SMAD2,
ENTPD8, SERPINA6, NIT2, TEX19, ZCCHC12, P2RX1, PATE4, C20orf144, CAMLG, TBXA2R, HAVCR1, OAZ3, GRIN1, DYDC1, AQP6, CRYBB2, CLRN2, CXCR5, TEKT2, S100Z, GOLGA6B, ZC3H12D, AMN, PLA2G5, TTC24,
TMEM255A, ZPBP, ZNF831, SLC36A2, VMO1, MZB1, ITGAM, ACSS1, LRRN4, ADAM12, FANCE, TMPPE, TAF4B, TSPAN19, ERVV-1, POU4F2, SERPINB7, KCNA2, ESPNL, SLC13A5, PRSS21, CLPSL1, FUT3, POTEF, USP17L7,
NUTM2A, NUTM2F, PLGLB1, ABCA13, FAM25G, DNAJC22, CLCA2, TMEM86A, TRPM2, MAFF, IRX1, SLCO1C1, TMEM156, NNMT, THEM5, ATP6V0D2, DMRTC1, BIN2, KCNH4, APOL5, ANKRD62, PLA2G4D, GCSAML, PCDHGB1, APOD,
LRRC46, TFAP2A, NGB, MFSD6L, MYF5, GNG8, KCNK3, ZMYND12, RFPL1, GCNT2, FASTKD3, TTF2, PLXDC1, GJA4, ADCY4, PCDH20, PTCH1, SMYD2, FOXK2, UBA6, MAN2A1, GINS4, NUDT7, TSLP, CNOT1,
ACBD4, FRG1, OTUD3, FAT4, GARIN1B, CADPS2, PAK4, MTNR1A, PLCB2, C1orf167, PLPPR3, IKZF4, ATP13A3, ITGA2, PAK2

Decreased expression (106):
PVALEF DCDC1 FRMD1 MRPL53 RRAS HES7 KHNYN VWA5B1 SOX2 SLC16A6 OLFM3 MMP28 SLC44A4 LRRC61 CBY3 KCNE1 TDRD6 ARSI MTERF4 ABCC2 TMPRSS11D SOAT1 ABO SCAMP3 XKRX
AFG2A LYPLAL1 YPEL4 CALHM6 ARMC12 PGRMC2 C1orf87 OR2A14 S1PR5 DMC1 GDF15 PLEKHD1 CCDC121 HIVEP2 DENND6B SLC22A4 KLHL26 ITGA11 ZNF471 CALR3 PCDHA13 FOXP2 FBXO47 PCDHGB7 SMKR1
KHDC1 DCDC2B RASGRP4 FOXJ2 ARL11 ARL9 EPHA4 ADAP2 CCR10 NOTCH4 RAD9B ASCL2 GABRR1 ANPEP MYOZ1 GPC5 FLNC MIXL1 SRPK1 C19orf25 DOLK GDAP1 CYLD RABGEF1 SMARCD1
PRPF40A GOLGA8B CNTN4 RTL8C TP73 TMED6 KLK13 ZNF226 ARMC7 KLF10 ACO2 CCHCR1 CENPQ IFI6 TNFRSF25 SPATC1 DPF1 SDR39U1 HTRA2 SMIM13 H1-2 BLCAP JMJD6 ASRGL1 TFB1M
INAFM2 ATP6V1D EID2B CCDC167 KHDRBS2 ZNF32

Gene list: MDFIC
MyoD family inhibitor domain containing. This gene product is a member of a family of proteins characterized by a specific cysteine-rich C-terminal domain, which is involved in transcriptional regulation of viral genome expression. Alternative translation initiation from an upstream non-AUG (GUG), and an in-frame, downstream AUG codon, results in the production of two isoforms, p40 and p32, respectively, which have different subcellular localization; p32 is mainly found in the cytoplasm, whereas p40 is targeted to the nucleolus. Both isoforms have transcriptional regulatory activity that is attributable to the cysteine-rich C-terminal domain. Alternative splicing results in multiple transcript variants. [provided by RefSeq, Oct 2009] (NCBI Entrez Gene Database, 29969)
